Gene list: CPC006 NCIH2073 6H-bms-536924-11.1
Species: Homo sapiens
Database: Enrichr library LINCS L1000 Chem Pert
Set type: genes differentially expressed after treatment with a drug or compound
Resource: https://clue.io/

Up-regulated or higher (108):
- AAK1 (AP2 associated kinase 1)
- ACKR4 (atypical chemokine receptor 4)
- ADAM28 (ADAM metallopeptidase domain 28)
- ADCY9 (adenylate cyclase 9)
- ADD3 (adducin 3)
- AGFG2 (ArfGAP with FG repeats 2)
- AGK (acylglycerol kinase)
- AGXT (alanine--glyoxylate aminotransferase)
- ALDOB (aldolase, fructose-bisphosphate B)
- AMELY (amelogenin Y-linked)
- ANKRD12 (ankyrin repeat domain 12)
- APEH (acylaminoacyl-peptide hydrolase)
- ARAP2 (ArfGAP with RhoGAP domain, ankyrin repeat and PH domain 2)
- ARL6IP4 (ARF like GTPase 6 interacting protein 4)
- ASCL1 (achaete-scute family bHLH transcription factor 1)
- ASMT (acetylserotonin O-methyltransferase)
- ATP6V0E1 (ATPase H+ transporting V0 subunit e1)
- ATP9A (ATPase phospholipid transporting 9A)
- BCKDHB (branched chain keto acid dehydrogenase E1 subunit beta)
- C6orf62 (chromosome 6 open reading frame 62)
- CA3 (carbonic anhydrase 3)
- CACNA1D (calcium voltage-gated channel subunit alpha1 D)
- CAPN1 (calpain 1)
- CAPN10 (calpain 10)
- CAPN6 (calpain 6)
- CASP10 (caspase 10)
- CBLL1 (Cbl proto-oncogene like 1)
- CCKBR (cholecystokinin B receptor)
- CCNA2 (cyclin A2)
- CCZ1 (CCZ1 vacuolar protein trafficking and biogenesis associated)
- CD40 (CD40 molecule)
- CD7 (CD7 molecule)
- CDC42 (cell division cycle 42)
- CEP97 (centrosomal protein 97)
- CGA (glycoprotein hormones, alpha polypeptide)
- CHD3 (chromodomain helicase DNA binding protein 3)
- CLEC4A (C-type lectin domain family 4 member A)
- CLN3 (CLN3 lysosomal/endosomal transmembrane protein, battenin)
- COX7A2 (cytochrome c oxidase subunit 7A2)
- COX7B (cytochrome c oxidase subunit 7B)
- CREB1 (cAMP responsive element binding protein 1)
- CUL5 (cullin 5)
- DBP (D-box binding PAR bZIP transcription factor)
- DCTD (dCMP deaminase)
- DDX60 (DExD/H-box helicase 60)
- DENR (density regulated re-initiation and release factor)
- DHRS12 (dehydrogenase/reductase 12)
- DIAPH1 (diaphanous related formin 1)
- DSP (desmoplakin)
- EIF3A (eukaryotic translation initiation factor 3 subunit A)
- EIF4G3 (eukaryotic translation initiation factor 4 gamma 3)
- ELK1 (ETS transcription factor ELK1)
- ELK4 (ETS transcription factor ELK4)
- ENPEP (glutamyl aminopeptidase)
- EPHB2 (EPH receptor B2)
- ERG28 (ergosterol biosynthesis 28 homolog)
- ETAA1 (ETAA1 activator of ATR kinase)
- FAM184A (family with sequence similarity 184 member A)
- FERMT2 (FERM domain containing kindlin 2)
- FRS2 (fibroblast growth factor receptor substrate 2)
- FZD2 (frizzled class receptor 2)
- GAR1 (GAR1 ribonucleoprotein)
- GLRX (glutaredoxin)
- GNAI2 (G protein subunit alpha i2)
- GZMH (granzyme H)
- H2BC21 (H2B clustered histone 21)
- HK1 (hexokinase 1)
- HMOX2 (heme oxygenase 2)
- HSPA13 (heat shock protein family A (Hsp70) member 13)
- ITGB3 (integrin subunit beta 3)
- ITM2B (integral membrane protein 2B)
- KAT7 (lysine acetyltransferase 7)
- KCNK7 (potassium two pore domain channel subfamily K member 7)
- KHDRBS3 (KH RNA binding domain containing, signal transduction associated 3)
- KIF18B (kinesin family member 18B)
- LAX1 (lymphocyte transmembrane adaptor 1)
- LHCGR (luteinizing hormone/choriogonadotropin receptor)
- LRTM1 (leucine rich repeat transmembrane protein 1)
- LSM14A (LSM14A mRNA processing body assembly factor)
- MARCKS (myristoylated alanine rich protein kinase C substrate)
- MBNL2 (muscleblind like splicing regulator 2)
- NOLC1 (nucleolar and coiled-body phosphoprotein 1)
- NPBWR2 (neuropeptides B and W receptor 2)
- NR2F6 (nuclear receptor subfamily 2 group F member 6)
- OXA1L (OXA1L mitochondrial inner membrane insertase)
- PAGR1 (PAXIP1 associated glutamate rich protein 1)
- PIK3R3 (phosphoinositide-3-kinase regulatory subunit 3)
- PMP22 (peripheral myelin protein 22)
- PMPCA (peptidase, mitochondrial processing subunit alpha)
- PNLIPRP2 (pancreatic lipase related protein 2 (gene/pseudogene))
- PODNL1 (podocan like 1)
- PRY (PTPN13 like Y-linked)
- PTK2B (protein tyrosine kinase 2 beta)
- PTPRA (protein tyrosine phosphatase receptor type A)
- RAD50 (RAD50 double strand break repair protein)
- RARB (retinoic acid receptor beta)
- RBM6 (RNA binding motif protein 6)
- RETREG2 (reticulophagy regulator family member 2)
- RFNG (RFNG O-fucosylpeptide 3-beta-N-acetylglucosaminyltransferase)
- RHOV (ras homolog family member V)
- SEC61A2 (SEC61 translocon subunit alpha 2)
- SLC1A4 (solute carrier family 1 member 4)
- SLC27A3 (solute carrier family 27 member 3)
- SNTB2 (syntrophin beta 2)
- ST3GAL6 (ST3 beta-galactoside alpha-2,3-sialyltransferase 6)
- STAT1 (signal transducer and activator of transcription 1)
- WASHC3 (WASH complex subunit 3)
- ZKSCAN4 (zinc finger with KRAB and SCAN domains 4)

Down-regulated or lower (76):
NR0B1, DNAI2, FBLN1, ASXL2, ZSCAN12, CENPS, HAX1, CEBPZ, GDI2, ADGRE5, EED, HLA-DMA, ZPBP, ATP6V1D, AKR1B1, BCAT2, AURKA, SLC5A6, ACBD3, LDHC, XBP1, ZYX, BATF, CREB1, CTTN,
COG7, BCR, NRG1, DNASE1L1, APBB2, ACSBG1, CNOT6, ATXN10, AP1M2, TAF4, HNRNPAB, CCDC33, MTCL1, ARHGAP25, EIF2B3, GJB5, VCAN, BSPRY, BDH2, TCEA2, NHLRC2, RGS10, CPNE6, LDAH, FGF5,
DDX6, CYP1B1, ESR1, BZW1, FKBP4, HBB, HOMER2, DSCC1, AIF1, ASPH, CHMP6, LPGAT1, ADK, URI1, CCDC40, CDV3, DYRK2, CCL5, CD84, ASB4, LINC01565, SH3BP5, CPOX, AGRN, DDR1,
CYLC1
